AA-28-PM33_0.1uM
Homo sapiens, Harmonizome dataset NIBR DRUG-seq U2OS MoA Box Gene Expression Profiles

Dose=0.1uM, Cromolyn, Mediator Release Inhibitors targeting S100P (Novartis, 2882)

Link: https://pubchem.ncbi.nlm.nih.gov/compound/2882
Set type: drug perturbation
Association: gene-drug perturbation associations by differential expression of gene following drug perturbation
Measurement: gene expression by RNA-seq

Increased expression (14):
RHOG, PPDPF, CDC20, KRT81, PFN1, AP2S1, MYL6, TAGLN, S100A11, IDH3G, POLR3K, SNRPB, EIF5AL1, GAPDH

Decreased expression (10):
- RPS20 (ribosomal protein S20)
- RINT1 (RAD50 interactor 1)
- RPL7 (ribosomal protein L7)
- RPS27A (ribosomal protein S27a)
- BEST1 (bestrophin 1)
- RPS12 (ribosomal protein S12)
- TIMM9 (translocase of inner mitochondrial membrane 9)
- CMPK1 (cytidine/uridine monophosphate kinase 1)
- RPS23 (ribosomal protein S23)
- RPL27A (ribosomal protein L27a)
